Organism: Homo sapiens
Source: Enrichr library LINCS L1000 Chem Pert
Set type: genes differentially expressed after treatment with a drug or compound
Resource: https://clue.io/

Up-regulated or higher (33):
ALDH5A1, AQP1, ATP2B1, CASP10, CXCL6, CXCL8, CYP4B1, DNAJC6, EIF5A, ETS2, G0S2, GPRC5A, IER5, IFI27, IFITM1, LCN2, LMO2, MME, PDZK1IP1, PGGHG, PROM1, RAPGEF2, SCGB1A1, SEL1L3, SELENOP,
SIK1, SQSTM1, STC2, TNS1, TSPAN13, VNN1, VWF, XIST

Down-regulated or lower (49):
- ACTG2 (actin gamma 2, smooth muscle)
- AGTR1 (angiotensin II receptor type 1)
- ALDH1A1 (aldehyde dehydrogenase 1 family member A1)
- ASPN (asporin)
- C7 (complement C7)
- CA12 (carbonic anhydrase 12)
- CALD1 (caldesmon 1)
- CDC25B (cell division cycle 25B)
- CEACAM1 (CEA cell adhesion molecule 1)
- CEP55 (centrosomal protein 55)
- CLEC2B (C-type lectin domain family 2 member B)
- CMAHP (cytidine monophospho-N-acetylneuraminic acid hydroxylase, pseudogene)
- DDX3Y (DEAD-box helicase 3 Y-linked)
- DIPK1A (divergent protein kinase domain 1A)
- DLGAP5 (DLG associated protein 5)
- DMD (dystrophin)
- DSTN (destrin, actin depolymerizing factor)
- DUSP22 (dual specificity phosphatase 22)
- E2F2 (E2F transcription factor 2)
- FGL2 (fibrinogen like 2)
- GTPBP8 (GTP binding protein 8)
- HOXC10 (homeobox C10)
- IL1R2 (interleukin 1 receptor type 2)
- INSM1 (INSM transcriptional repressor 1)
- KIF20A (kinesin family member 20A)
- KRT15 (keratin 15)
- LTF (lactotransferrin)
- MGP (matrix Gla protein)
- MYH11 (myosin heavy chain 11)
- NEFL (neurofilament light chain)
- NFATC3 (nuclear factor of activated T cells 3)
- NR2F2 (nuclear receptor subfamily 2 group F member 2)
- NUDT11 (nudix hydrolase 11)
- PBK (PDZ binding kinase)
- PCLAF (PCNA clamp associated factor)
- PCNA (proliferating cell nuclear antigen)
- PCOLCE2 (procollagen C-endopeptidase enhancer 2)
- PDLIM3 (PDZ and LIM domain 3)
- PLN (phospholamban)
- POSTN (periostin)
- PTTG1 (PTTG1 regulator of sister chromatid separation, securin)
- RPS4Y1 (ribosomal protein S4 Y-linked 1)
- SFRP1 (secreted frizzled related protein 1)
- SPR (sepiapterin reductase)
- SRPX (sushi repeat containing protein X-linked)
- TBL1X (transducin beta like 1 X-linked)
- TMX4 (thioredoxin related transmembrane protein 4)
- TNC (tenascin C)
- TYMS (thymidylate synthetase)

Gene list: LJP007 PC3 24H-quizartinib-10
